Organism: Homo sapiens
Source: Harmonizome dataset CM4AI KOLF21J CRISPRi Gene Perturbation Atlas
Set type: gene perturbation
Association: gene-gene perturbation associations by differential expression of gene A following perturbation of gene B
Measurement: gene expression by RNA-seq

Increased expression (308):
GNRHR, OVGP1, CMTM1, TMEM196, OR56A1, TLE6, THPO, DCLK2, ZNF540, EMILIN1, DOK7, AKAP6, ABCA10, POTEF, PNLDC1, FAM9C, ALDH8A1, VSTM2A, APLN, ANGPTL7, BCAP31, AGBL1, BCAS1, CBFA2T3, EPHA10,
BNC1, CASQ2, H3C13, NAA80, NIBAN3, SLC24A4, SPMIP8, OR10A6, TM4SF1, TMEM151A, SYT15B, UNC13C, TBX15, NPIPA6, PEAR1, CIMAP1D, TMEM176B, WNT3A, KASH5, CFAP276, NXPH4, ADRB2, C1orf116, UGT1A8, DGAT2L6,
NDST4, PCDHB6, SLC35G6, TNNI1, GJB3, MTTP, GFAP, CRH, WWTR1, SPMAP2L, SPMIP11, CIMIP2B, CRIP1, COPZ2, S100A5, NPIPA3, NPIPA5, BRICD5, NCCRP1, PSCA, LY6S, NAGS, CA6, CA1, UNC45B,
SPRR1B, ADGB, NOTUM, GUCY2F, USP50, HCST, EDDM3A, TMEM79, B3GNT3, PLN, IL16, PCDHGC4, PNPLA1, CCR4, RASAL3, TPTE, AWAT1, TLR2, ST6GALNAC2, NPNT, HCN2, TMEM234, MS4A3, CSAG1, TCERG1L,
ELOVL3, FRG2C, PDF, PNLIPRP1, TMPRSS7, CAPN9, LY6K, BHLHE41, C2orf72, ABO, OSTN, RAG2, IDO2, GPR4, NTRK1, PLVAP, HRH1, FGF21, SLC6A4, SLC5A7, TBXT, AKR7L, AP5S1, HEATR9, CD1D,
GK3, KLHL35, MEOX2, DDC, TNFRSF14, TUBA3D, SQOR, ELAVL4, TAS2R31, ZNF99, ACR, TAS2R3, CPHXL2, PLAAT4, PLIN4, TMPRSS15, APOD, PDCL2, FNDC9, NLRC3, CLDN34, AQP6, NOX3, DGCR6, CDHR4,
LRRIQ3, KLF9, ERICH6B, OR9Q1, HSF4, FCN3, CD80, ITPKB, FGF16, POTEJ, FITM1, DAND5, FADS6, POU3F2, CARD6, UFSP1, IL12A, TCF21, CDH19, CBX8, INSM1, OR4D1, PGR, LHX2, RGS8,
OPTC, KCNA5, KRT39, HPGDS, MGP, PPP1R27, SYT5, PRSS38, KLHDC8A, AGAP2, FAM209A, AGXT2, LMOD3, PPP1R14D, SLC22A24, MLIP, RELN, UTS2B, HLA-DQA1, LY96, GLRB, NT5DC4, GOLGA8K, TEX35, NRSN1,
LVRN, C2orf78, CLNK, PSD2, TMEM81, NMUR2, FAM9B, GCSAML, OR6J1, CREB5, POPDC2, LPA, PLA2G10, RNASEL, KRTAP4-5, TCHH, TNMD, KCNK15, MPL, CYP26A1, ACOT12, ATOH8, TGM1, TAS2R43, MST1R,
PADI1, FAM216B, CAPN7, RCOR3, FSCN3, FSTL3, SPMIP6, PLP2, HIVEP3, ZNF816, DCDC2, TMEM54, USP2, ZBED1, CHIT1, HYPK, DHRS13, ELMOD1, ARPC4, CCDC122, G3BP2, DYDC2, IL1RAP, PPIL4, AGFG2,
LYN, ZNF800, HMG20B, KXD1, TSC22D1, SMIM12, SAP18, RNPEP, PPP1R18, PPP2R2C, PRSS8, MEIKIN, CACNG8, LRRIQ1, GSTZ1, SEMA6A, NCAPG2, PHKG2, HGD, ZNF354A, MYH13, ERGIC3, PROS1, BCL7A, PSMA3,
CAPN2, DLAT, ZCWPW2, DBNDD2, TDRD5, RAB28, KLHL25, CENPW, ASPN, LCAT, FBRS, H2BC13, PNPLA7, SDR42E1, CACNA1G, C1QTNF2, ADM2, ZNF319, MYL6B, FUCA2, TLL2, KATNIP, IGDCC3, DUSP16, GPX3,
SLC25A10, RABGAP1, HES1, RBSN, WDR44, CRIPTO, LYPD6, NR2C1

Decreased expression (121):
CTHRC1, CDNF, SPDYE21, RASSF5, PIK3IP1, F10, BCL6B, CCDC110, CACNA2D4, PCDHA1, ADRA1D, TSLP, DCLK3, DORIP1, SLC34A2, ASPG, CYB561D1, PRAM1, PDGFB, UQCRH, APBA1, NPR1, CCDC158, HES7, SERPINF2,
WFDC8, DAPL1, PFN4, GFRA3, CHD5, INSL3, LRMDA, GRIN2C, KYNU, EPHA3, GRIN3B, USP27X, SHROOM1, DNAH6, RRH, IL18, MANSC4, OLFM3, SERF1A, FNDC4, CCL2, CD58, INKA2, HEY2, ZNF442,
CCDC148, VASN, PALB2, SART3, CPTP, CKAP5, LMF2, FAM135A, ANG, PAQR9, NR2E3, ZNF536, ZNF837, POLR2I, LRRC28, GRM4, GIN1, CRYL1, KLC3, ABHD18, CYGB, CSRP1, EEF1D, RAD23B, NPIPB11,
TWIST2, CASTOR2, SLC17A5, NUFIP2, MFSD1, OR3A2, ADAM28, MSH5, BICC1, H2BC11, NELFE, PAQR3, TGIF1, ACTB, LHFPL5, COQ5, WASHC4, SLC25A30, ARSG, CAMK4, SPICP3, PET117, SEC61G, SYT10, OBSCN,
EBLN2, VPS39, VPS4B, ZNF845, CADPS2, MAP3K4, SV2A, RAD51C, AHCY, INPP4B, CHERP, DCTD, PMS2, STK11IP, CENPV, SUPT16H, OCRL, LSM7, ENO4, ZNF19, SMARCB1

Set: HBA1
